PD-168077
Homo sapiens, Enrichr library LINCS L1000 Chem Pert Consensus Sigs

Set type: genes differentially expressed after treatment with a drug or compound
Resource: https://maayanlab.cloud/sigcom-lincs/#/Download

Up-regulated or higher (243):
IVL, PLK2, IDH3A, LYPD1, TDG, KCTD12, SLC39A1, TUBB4B, TSKU, TMPRSS11E, PEG10, CRCT1, PRPSAP1, HIPK3, TUBB2B, IKBKE, NCKAP1L, CCL4, B4GALT5, PON3, CTSW, PPA1, ATP11B, SPRR1B, HLA-DQB1,
CST7, LOXL1, CD70, COL6A1, RARRES1, GNLY, LAIR1, NNMT, MKNK1, NDUFA8, ADIPOQ, C1QA, LPL, IL13RA2, SLC2A5, DIP2A, G0S2, CAPZA1, FGFBP1, PGAM1, FLG, KLK13, ALDH3B1, ZNF22, SLC1A3,
TUBB3, DYNLL1, GPRC5B, XPNPEP1, SERPINB3, KRT1, LCP1, VNN1, MCTP1, TTN, UCHL1, GLS, VPS72, IFNAR2, ALDH3B2, SMCO4, NUP62, S100A2, IRF4, MRPS16, AQP9, DMBT1, MRPS7, KRT14, ALOX15B,
ALDH1A3, MZB1, NKG7, TWIST1, SPRR1A, CALM3, IPO13, TRIM29, RTN2, PTBP3, SERHL2, GTF3A, JADE1, PBX3, CDC123, RIN2, CSRP1, ZNF160, ACP6, IL1RAP, PMEPA1, COX7A2, S100A7, ATP8B1, FANCL,
SLC5A6, RNASE3, DPYD, FGR, TAGLN2, MARCO, MCL1, RALGDS, TREM1, PRDX1, SIRT3, SORL1, WWC1, PPL, CTNND1, PELI1, LY6D, ZNF721, TLR2, COL5A2, CD40, CCL18, S100A8, MMP7, TLR4,
PLIN1, SERPINB4, ADGRL2, TMEM165, TFAP2C, CHEK1, IGFBP4, HNRNPH1, OPHN1, KIF20A, QKI, MTF2, NDRG4, DYSF, KRT17, ARHGDIB, SNX7, STEAP3, ADAM10, ANAPC5, MRPL9, BCAT1, PI3, KRT16, KMO,
SPRR2B, TPX2, SNX10, UBE4A, VSIG4, SUSD4, CDC42SE1, PGD, DNMT3B, ARPC3, EFNA5, SEMA3A, PAX6, PDLIM1, DCTN3, PLS3, SYNGR2, SPRR3, TK1, RUFY2, KRT5, FABP5, ENO1, ADA, MYD88,
DHDDS, SGPL1, DNAJA1, GRWD1, DEPP1, GALNT14, EFEMP1, S100A9, PPP2R5E, ADARB1, IGLL1, CCL17, CSF1R, FSD1, CILP, FBXW12, PLIN3, PIP, ITGAV, EIF5, TPST2, GOT2, IL1RN, SIX2, TM4SF1,
ANP32A, PXDN, PFKP, SKP1, DMXL2, STAB1, CHI3L1, GDI2, CTSG, MAGEA4, PAICS, TCF4, KCTD20, CLEC2B, SNRPA1, ZNF665, TNFAIP2, SHB, STAT3, CDA, IL1R2, JPT1, SMAD1, BIRC5, ACSL1,
HOPX, CCNB1, SLPI, FBN2, PRR11, SRSF1, ITGAM, DEFB1, APMAP, SCEL, LIMCH1, AMOTL2, ALOX5AP, LYPD3, AUTS2, CFD, ZNF611, ACTA1

Down-regulated or lower (249):
A2M, ABAT, ABCB6, ABCC4, ABHD3, ACKR3, ACOT13, ACOX2, ACVR1, ADIRF, AGPAT1, AGTR1, AHSG, AK4, AKR1C1, AKR1C2, AKR1C3, AKR7A2, AKR7A3, ALB, ALDH6A1, AMBP, ANKRD11, ANPEP, AOC1,
APOA1, APOA2, APOM, AQP1, ASRGL1, ATF3, ATP6V0B, BAD, BEX1, BEX4, BRD2, BRD4, BTG2, CA2, CD69, CDH1, CDKN1B, CELSR2, CHN2, CKB, CLIC4, CLIC5, COL14A1, COL15A1, COL18A1,
CPVL, CRISP3, CXCL14, CXCL3, CXCL8, CYBA, CYTIP, DAXX, DDIT4, DKK3, DLK1, DNAJB9, DNAJC12, DSP, DUSP3, ECI2, EGR1, EGR3, EHF, EMP3, ENPP1, EPCAM, EPHA3, EPHX2, ESRP1,
ETNK1, ETS2, F2RL1, FABP1, FAXDC2, FGFR3, FGL2, FKBP1B, FMO5, FOLR1, FOXF1, FRZB, FTH1, FZD5, GAS6, GDF15, GMPR, GPC3, GPR137B, GPRASP1, GREB1, GREM1, GRIA2, GSTA1, GULP1,
HBB, HBZ, HEPH, HERPUD1, HGD, HHEX, HLA-B, HMGCS2, HMOX1, HSD11B2, IER5, IGFBP2, IGFBP5, IGFBP6, IL6, IL6R, INSIG1, IRF9, ISG20, ITGA6, ITM2C, JUN, JUNB, JUND, KDM5D,
KLF2, KRAS, KRT19, KRT8, LEFTY1, LGR5, LMO2, LRRC31, LTBP3, LTBP4, LTF, MAP7, MAPK1IP1L, MAPKAPK5, MAST2, MAST4, MATN2, MDK, MFAP5, MFHAS1, MSMB, MSX1, MTMR11, MYO1D, NDRG2,
NFIL3, NPDC1, NQO1, NR4A1, NRGN, NT5E, NUPR1, ODC1, OLFM4, P4HA2, PABPC4, PAH, PBLD, PCK2, PCP4, PCSK1, PDE9A, PDGFC, PDZRN3, PEG3, PENK, PHLDA2, PID1, PIR, PLAT,
PLEKHF2, PLPP1, PLPP3, PPP1R13B, PRKCSH, PTK2, PTP4A1, PTPRN2, QPCT, QPRT, RAMP1, RAP1GAP2, RASA4, RGS10, RHOC, RNASE6, RPS4Y1, RYBP, S100P, SATB2, SCG5, SCGB1D2, SCUBE2, SELENBP1, SELENOP,
SERPINA1, SERPINA3, SERPINA5, SERPINE2, SH3BGRL, SIDT1, SIK1, SLC17A3, SLC19A2, SLC35D1, SLC39A14, SLC3A2, SLC44A4, SLC47A1, SLC4A4, SLC7A11, SNAI2, SORBS2, SORD, SOX17, SPATA2L, SPINK1, SRPX, SUCLG2, SYT1,
TBC1D9, TCF21, TFF1, TFF3, TGFB1I1, TMEM131, TMEM158, TMEM176B, TMEM255A, TMEM38B, TMT1A, TNFAIP6, TNFRSF21, TOX, TOX3, TRIB2, TRPM4, TSPAN8, TSPYL5, TST, VCAM1, WDR13, WTAP, XK
